# OBSL1

Organism: Homo sapiens
Source: Harmonizome dataset LINCS L1000 CMAP CRISPR Knockout Consensus Signatures
Set type: gene perturbation
Association: gene-gene associations by differential expression of gene A following perturbation of gene B
Measurement: gene expression by L1000 assay

obscurin-like 1. Cytoskeletal adaptor proteins function in linking the internal cytoskeleton of cells to the cell membrane. This gene encodes a cytoskeletal adaptor protein, which is a member of the Unc-89/obscurin family. The protein contains multiple N- and C-terminal immunoglobulin (Ig)-like domains and a central fibronectin type 3 domain. Mutations in this gene cause 3M syndrome type 2. Alternatively spliced transcript variants encoding different isoforms have been found in this gene. [provided by RefSeq, Mar 2010] (NCBI Entrez Gene Database, 23363)

Increased expression (249):
XIC, HPGD, MAGEA3, OXA1L, DNAJA3, ATP6V1D, KRT14, LY6D, XPO7, SLC16A1, KRT1, SPRR1B, AKR1B10, SPINK5, SFRP1, KRT17, C14orf132, ASPN, DKK1, SLC6A8, CD40, MMP11, INHBB, TM4SF4, EEF1A2,
MOXD1, NFATC3, BCHE, SPON2, SLURP1, GOLGA8A, CAV1, COL15A1, GOLM1, GPI, P2RY14, SPRR1A, SERPINB4, MIA, PRAME, SPRR2B, S100A2, CRCT1, PMEL, COL6A2, PTCH1, SLC39A14, GNAS, KRT5, CHN1,
CNN3, PKD1P1, SERPINB3, KRT2, FGB, CYP3A5, TMEM45A, MTUS1, FSTL1, CXCL14, GJA1, MSX1, PROS1, AADAC, HCRT, PLA1A, GULP1, SLC25A1, PLXNA1, FGA, FBL, EIF2AK2, HLA-DRB1, FGG, FKBP11,
DSG1, MBOAT7, EDNRB, KRT6A, SERPINB9, KRT16, PKP1, PRDX2, S100A7, RHCG, TYR, IVL, GSTA1, HAND2-AS1, COL6A1, ASAP1, CST6, LUM, SFN, CYP26B1, SMARCA1, ECI2, LRRFIP1, RPL10, HOPX,
RAMP1, CEACAM1, SPP1, ADISSP, PLTP, ITGB5, METTL17, PSAT1, GSTA4, FBLN1, MXI1, P4HB, PCOLCE, ALDH1A2, GNG12, TAX1BP1, IL1R2, EIF2S3, S100A10, UBE2E3, IFI27, MYBPC1, MET, RBM5, KRT6B,
PTGER3, CLTB, MAGEA12, AP2M1, ZDHHC6, SEC14L1, TP63, GLG1, ITIH5, WDR26, GYG2, SPRED2, FIS1, DCT, NME3, SLC4A1, DMTN, CRNN, R3HDM4, TMEM204, MITF, CYP2C18, TYRP1, SHCBP1, FGF9,
SPARCL1, IGSF3, PRMT5, BIRC7, SLC25A5, GBA1LP, PNN, AMDHD2, UPF3B, PLS3, KDM6A, LORICRIN, SIGMAR1, ALB, ADPGK, FABP4, ELOVL5, HSP90AA1, CDK5RAP3, MT1G, CPOX, PFN2, PRRX1, NPIPA1, AIM2,
BEX3, METTL3, TMEM147, COL5A2, GABBR1, CDSN, CCL13, CEP170B, GRHPR, ENDOU, SMC1A, ENAH, ADH1B, CTSK, CD248, ITGA6, CIAO3, ALAS2, SFTPB, COL4A2, HLA-DPA1, ACADVL, VTI1B, PCBP2, COL21A1,
ATP6V0D1, SLC25A6, ITGA3, FMOD, ALX1, EDN3, TMPRSS11D, GCNT3, ZNF638, SLC7A1, RAB38, PFKL, THOC2, FASN, HDHD5, TGM3, PNISR, CCL18, IL11RA, PRF1, TRMT1, GGA1, MPP1, IMPDH1, SLCO4A1,
CALML3, CES1, ACAD8, MLANA, IVNS1ABP, HSPA4, FHIP2B, CTSE, TWIST1, IL1RN, TST, TLE1, CHMP7, NRN1, GYPC, MPST, PRSS3, GPC3, CALML5, ABCF2, UFC1, DSC1, ESPL1, POU4F1

Decreased expression (250):
MAP7, SSBP2, RPS4Y1, S100P, DACH1, GLIPR1, SLC39A8, ENC1, WDR7, LCN2, PTPRD, CALB1, SCG5, AUTS2, MAP3K5, KDM5D, NEFH, CEMIP, EIF1AY, PCP4, CLDN3, BMP4, KRT19, MYB, FAM107A,
IRX5, TNFAIP3, ALCAM, PRUNE2, HTRA1, CTNND1, CLU, BIK, DHRS2, NEBL, SORL1, ESRP1, GALNT7, BEX4, PLEKHF2, DEPTOR, CPE, PHACTR2, GALNT3, THBS1, SLC44A4, DPYSL2, CXCL3, STK38L, NRIP3,
HIP1, TPM4, CFB, NDFIP1, PDLIM3, RTN1, NDRG1, AZGP1, NRCAM, AOC1, ID4, AGR2, TM9SF3, PCSK1, ACTC1, CD9, NPR3, TNIP1, RHOB, TSPAN12, RTN3, FCER1A, DIXDC1, BAZ2B, COG7,
PRKACB, PIEZO2, PTP4A2, HS2ST1, GALNT6, DNAJC12, CYP1B1, NREP, TXNDC9, AHR, SFRP4, LGALS1, KAZN, ING3, KLF10, TSPAN31, PELI2, BHLHE41, SCNN1A, BASP1, FST, ATP8A1, KCND3, GUCY1B1, SLC25A32,
CRYAB, SLC14A1, TARP, ICA1, ITGA8, EHF, ZNF329, SYBU, MSLN, SELENOP, SORBS2, GPM6A, QKI, ZBTB10, RTN2, GAB2, TCEAL1, CDH6, RNF167, PER2, SPAG1, RCAN2, KYNU, NAV3, PSTPIP2,
PDGFC, CDKN1A, ICAM2, C3orf52, DDX3Y, PTPRN2, ZNF91, RAP1GAP2, TFDP2, RAPGEF5, B3GNT2, PIK3R1, MED13L, AKR1C2, NR2F1, ARMCX1, DCLK1, PLA2G2A, BTF3P11, MNAT1, CHD7, MB, NR1D2, SLC1A3, ACKR3,
PAK1, PTBP3, RNF139, EFNB2, TM4SF1, SH3YL1, WT1, CXCL1, GNA14, YWHAH, INSM1, TLK2, CYBB, TPD52, PBX3, AGAP1, REPS2, NFASC, PROM1, SLC27A2, RYBP, CERT1, IFI44L, TNKS2, ENPP4,
PPM1D, DSE, HMGCS2, GCA, KCTD12, CASP10, BTG1, LILRA2, EPCAM, SYNJ2, GALNT1, CNR1, ELN, CPB1, KANK1, SPINK2, PTHLH, PTP4A1, KRAS, RHOBTB3, NYNRIN, ARHGEF3, FRMD4B, NAMPT, CXCR4,
ARMCX2, CLC, PTK2B, GFAP, NTRK2, TOB1, SYNE1, ARHGAP22, BLNK, BCAS1, BSPRY, GPRC5A, PRKAR2B, TOX3, CYFIP2, CCDC6, NR4A2, NME5, NRXN2, SYNGR3, CFP, UBE2L6, PJA2, STAU2, TIMM22,
KCNE4, SH3BGR, H2AC8, PDE4D, ACTR2, CD52, ATP9A, ZFPM2, SLC12A2, TENT5A, PPM1H, ST6GALNAC5, SPRY2, MTMR2, AAMDC, TSPAN1, CERS6, ATF3, TGFA, ANGPT1, MZB1, DACT1, MMP10, MLF1, NAT1

Link: https://ncbi.nlm.nih.gov/gene/23363
